amantadine
Homo sapiens, DSigDB

Evidence: expression signature from Connectivity Map microarrays

Down in HL60 cells (102):
ACTR2, ADAM10, API5, APP, ATP13A3, ATP6V1A, BRCC3, BRIP1, C6orf62, CALU, CASP2, CCNE2, CCNG2, CCT2, CD46, CDC5L, CDV3, CLDND1, CLIC4, COPA, CR1, CREB1, CXCL8, DAZAP2, DDX3X,
DHX9, EIF2S3, EIF4B, EIF5A, ENO1, ERLIN1, EXOC5, EZR, FH, GART, GDI2, GLUL, HACD3, HADHA, HMGCS1, HSF2, IL1RN, IQGAP1, ITGA4, ITPR1, KPNA3, LMAN1, LRP12, LYST, MAP3K2,
MAP3K7, MARCHF7, MAT2A, MBNL1, MCL1, MCM4, MINDY2, MOB1A, MTFR1, NXT2, PAPOLA, PGRMC1, PICALM, PRKAR1A, PRP4K, PSAT1, PSME4, PTPN11, PTPN12, RAD21, RANBP2, RDX, RIOK3, RNF146, RRM1,
SCYL2, SLC25A40, SMARCA2, SNAP23, SNTB1, SOS2, SRPRA, SRSF1, STIP1, TMED2, TMEM230, TMPO, TMX1, TOR1AIP1, TPD52, TRAM1, TXNIP, UBXN4, USP10, USP34, VAMP3, WAC, WDR1, WSB1, XPO7,
YIPF5, YWHAZ

Up in HL60 cells (1):
TNK2

Down in PC3 cells (42):
HDGFL3, SCG5, QKI, PGK1, EFEMP1, ARMC8, BLVRA, TBC1D3P1-DHX40P1, ANOS1, EIF5B, NUCKS1, ENO1, STYK1, MAPK13, BMAL1, SSX2IP, MBD5, FBXO11, RPLP2, RABGAP1L, SPAST, DNAJC6, HDDC2, HOXA1, RHEB,
TCF3, RNFT1, MAGEH1, RC3H2, KCNAB1, ZNF112, ADPRM, ANKRD12, DHX9, TWF1, DHX29, ATP6V0E1, GRSF1, EEF1E1, UTP18, VDAC3, ERAP1

Up in PC3 cells (30):
- APOH (apolipoprotein H)
- ARHGDIA (Rho GDP dissociation inhibitor alpha)
- CALR (calreticulin)
- CDC42BPB (CDC42 binding protein kinase beta)
- CNOT3 (CCR4-NOT transcription complex subunit 3)
- EEF1A2 (eukaryotic translation elongation factor 1 alpha 2)
- FGF8 (fibroblast growth factor 8)
- FKBP8 (FKBP prolyl isomerase 8)
- GRINA (glutamate ionotropic receptor NMDA type subunit associated protein 1)
- GRM8 (glutamate metabotropic receptor 8)
- HMGA1 (high mobility group AT-hook 1)
- IFI6 (interferon alpha inducible protein 6)
- IGFBP4 (insulin like growth factor binding protein 4)
- KCNB2 (potassium voltage-gated channel subfamily B member 2)
- LY9 (lymphocyte antigen 9)
- NHERF2 (NHERF family PDZ scaffold protein 2)
- NHLH2 (nescient helix-loop-helix 2)
- NRXN2 (neurexin 2)
- ORM1 (orosomucoid 1)
- ORM2 (orosomucoid 2)
- PADI4 (peptidyl arginine deiminase 4)
- PBRM1 (polybromo 1)
- PHLDA1 (pleckstrin homology like domain family A member 1)
- PPDPF (pancreatic progenitor cell differentiation and proliferation factor)
- PTGER3 (prostaglandin E receptor 3)
- S100A8 (S100 calcium binding protein A8)
- TLN1 (talin 1)
- TSSK2 (testis specific serine kinase 2)
- YWHAE (tyrosine 3-monooxygenase/tryptophan 5-monooxygenase activation protein epsilon)
- ZYX (zyxin)
